Ulcerative Colitis C0009324 human GSE6731 sample 249
Homo sapiens, Enrichr library Disease Perturbations from GEO

Study: GSE6731
Set type: genes differentially expressed in disease samples or models against controls
Resource: http://www.ncbi.nlm.nih.gov/geo/

Up-regulated or higher (246):
PLAAT3, GRIN1, DEFA6, HCAR3, PLIN2, CXCL2, REPS1, TMPRSS15, CFB, SSX1, GUSBP3, G0S2, CCR6, TTI1, TNNI2, CEBPB, IER3, SEC61G, RBM8A, CPS1, CHI3L1, MBL1P, MATCAP2, POLR3G, HOPX,
SP110, CXCL8, CSRP2, MPO, ALAS1, ARID5A, GBP1, NPHP1, TUBB2A, CX3CR1, TTLL4, TYMP, C2orf72, BCL2A1, ARSB, PAPPA, CD55, COL4A2, KIAA0894, MAGEB3, SERPINB6, TMSB10, DES, TPD52L2, MMP13,
GPX7, PSMB10, NAMPT, DEFA5, BTN3A1, IGFBP2, RGS2, SLC1A7, NUP210, S100A9, TEK, TM4SF1, ADAM2, CD99, PSKH1, AZGP1, RGS3, CORO1A, SLC16A4, CXCL13, SKAP1, IL1B, DGKZ, KCNS3, BST2,
FABP5, IDH2, CCL11, PODXL, SLC20A1, PLXDC1, DMBT1, SCARB2, ATOX1, LCP2, SULT1C2, WIF1, PSMB6, TYROBP, ANPEP, HLA-DMA, IL6, HSPB1, SLC25A26, POU2AF1, MYF5, CTSS, SPP1, FAM153B, OASL,
VWF, HDAC3, PLAAT4, LCP1, TCIRG1, PDZK1IP1, TRIM10, CCL19, TLN1, S100A8, CLU, PRAF2, LDB2, WARS1, TTC9, CR2, GEM, CD3D, RYR2, HMGN3, GYS2, ACSM1, FCGR3A, NLGN4Y, SPARCL1,
ACTA1, PHTF1, PPID, PIR, ELOVL2, ICAM1, ID2, MZF1, LOC1720, KPNA2, MMP1, NUDT4, MEP1B, TM4SF4, MMP9, RCN1, PSME2, GMFG, DCAF4, REG3A, POLR2K, SAA1, CCL4, CSTA, PMP2,
ACTA2, ARHGEF17, SPINK4, CCL20, F3, PECAM1, CYP2B6, TYK2, CXCL1, DKFZP547J0410, EFCAB11, RASA3, GMDS, MYH15, LRRC37A3, FILIP1L, NQO1, PEPD, ABHD3, MYO18A, HCP5, TGIF2, CTSH, IL1RN, SERPINB5,
CDH3, CCT6A, OLFM4, IGHG4, COL6A3, STOM, ACTN2, ANXA1, PEBP1, C4BPA, PTGDS, LBX1, PRDX1, PSMB9, GBP2, LCN2, CXCL11, ATP5F1B, CXCL3, APOBEC1, BIRC3, CALCR, CD180, HYAL1, NUDC,
TAP1, ISG20, CAV1, AP3D1, CBX4, PHLDA1, ACSL6, EML1, COQ2, PTGS2, PITX2, CD79A, SFN, SPDEF, GPC5, MYDGF, PHLDA2, PRDX2, TIMP1, GUCY1B1, VNN1, C4BPB, FCER1G, CCL3, CD27,
NOTCH3, LPCAT1, KLRD1, CLBA1, REG1A, MLLT11, TNC, NNMT, INE2, MKNK2, MMP12, LAMA4, IFI30, CORO2A, FSCN1, RGS5, UBD, UBE2L6, CASP1, MMRN1, EPO

Down-regulated or lower (354):
SPRY2, CEACAM7, FOXF2, ZC3H13, LINC00869, PCMTD2, PIK3CA, GNG7, ZNF117, DICER1, ADD3, TESK2, SPON1, COX20, PPP3R1, LPAR1, SYNJ2, ACTR2, PIK3R1, CDC42EP3, AKAP9, PAPOLA, ST3GAL4, SMAD5, SMG1,
FRMD4B, SNHG29, PIGR, RAB2A, TMEM123, NEDD4, SKIC3, NEDD4L, MGAT4C, REV3L, FRZB, NORAD, FGF9, ZBTB14, NR1D2, PER2, ATG12, MYOF, GOLIM4, TSPAN6, EXPH5, COBL, RPS6KA5, SULT1B1, MACIR,
FZD6, BTG3, UGDH, ZNF253, SCNN1B, BCAS1, SCN1B, RGPD8, SLC25A40, ARHGAP5, TRIM2, ARFIP1, KCTD12, TMCO1, H4C3, TFRC, WFDC2, ZMYND11, CCNT1, EIF2S3, ABCA8, TFEC, CXADR, MT1M, PTGDR,
SIPA1L1, RPS5, HAPLN1, SREK1, PLPBP, SLC4A4, EGFR, SCARF1, GNAQ, SLC1A1, PHF3, PNRC1, PSG3, MT3, MON2, BBX, NR5A2, VEZF1, KIF5B, RND3, OSBPL8, ANKRD12, CLASP2, GGH, BICRAL,
CPM, ZZZ3, SNAP25, ZNF148, FAM8A1, ENTPD5, ZG16, PRKCI, ZNF43, PKP2, MMUT, RMND5A, UBQLN2, ZBTB6, SCAF8, ENPP4, PROS1, ITM2A, SERPINB7, RGS13, EPS8, WASF3, FKBP1A, ZNF273, RSBN1,
BPTF, MLLT3, GAB1, PANK3, PTPRR, FAM3C, SPAG9, NPIPB3, UGT2B7, PKN2, FN1, CHRM3, KRT20, NRIP1, CCDC6, PAPSS1, AUTS2, SOX9, NLGN1, PFKFB4, NBPF9, NECTIN3, LMAN1, AQP8, SP3,
PLA2G4A, TANK, MEP1A, SC5D, FOXA2, EXO1, SUPT20H, NCOA3, IGHM, WDR62, CA12, BBIP1, YWHAZ, TNFRSF17, TNFSF4, NUS1P3, TPH1, CLDN8, G3BP1, PEX12, STAG1, ANKRD46, TMBIM6, ZFX, CUL3,
NRAS, HAVCR1, HLA-DQA1, SEMA3D, ANXA7, CREBL2, ENDOD1, WDFY3, TAF1A, WWP1, FPGT, SRI, CMAHP, MT1E, CCDC69, XIST, ABCB4, TMED7, CKB, MT1B, KDM5A, PRKACB, FXYD3, SMPDL3A, SENP6,
FAM169A, EIF1AX, AK4, APOH, PLSCR1, TOPORS, SYNE2, FMO5, NELL1, SPINK5, LSR, TBL1X, PDE3B, ISL1, SLC26A2, CHD9, LEPROT, NIPBL, PRDX6, PCSK1, FOXJ3, MT1F, VPS13A, APLP2, SMG1P5,
SELENBP1, MXI1, PPP2R5E, CHD1, SOSTDC1, SUMO4, NUP58, PPM1B, CPEB3, IGKV2OR22-4, DDX3X, F2RL1, MYH2, RBBP5, ZNF124, CLIC5, DNAJC3, DDX17, SCN9A, GPC4, TSC22D2, SUCLG2, BLTP1, THOC2, PJA2,
TNPO1, UGT8, DYRK2, RO60, VPS4B, ACSM2A, GNA13, KLK1, LIMS1, TLR3, EDN3, CILK1, ATP2B1, CREB1, LOC613037, DSG2, EEA1, TAOK3, P2RY1, MT1G, DSTNP2, SNCA, PCK1, BNIP3L, MT1H,
ZNF254, DSC2, SLC4A7, RBP4, TRAPPC8, MAT2A, BCL10, MPZL2, ITPRID2, GUCA2A, PLOD2, GCG, COL5A2, LIPC, GPD2, BMP2K, TAF7, GLCE, LGALS2, CEP350, FYB1, GUCY2C, SHOC2, SRR, HIPK1,
ATP6V1G1, TRIM44, ABCB1, PSD3, SCGB2A1, SMURF2, SEMA6A, PGAP1, DPY19L4, AGPS, HMGCS1, TIPRL, NXT2, IL7, GUCA2B, EMP1, TMPO, NAAA, PABPC1, ID2B, CYP24A1, JCHAIN, SMYD2, LOC100290036, PDHA1,
MTAP, MT1X, PHACTR2, NOL7, ADAMDEC1, SLC5A3, IVNS1ABP, RARRES1, MGAT2, NEUROD1, CHP2, SATB2, CA1, RECQL, CCNG1, LOC100288939, CUL5, CPE, HNF4G, MT1A, PLXDC2, YWHAE, KLF5, MBNL2, NEAT1,
HOXA2, CLCN3, GNE, SMN2
